# CPC014 HEPG2 6H-t3205-10.0

Organism: Homo sapiens
Source: Enrichr library LINCS L1000 Chem Pert
Set type: genes differentially expressed after treatment with a drug or compound
Resource: https://clue.io/

Up-regulated or higher (80):
CD84, SMNDC1, PPIA, ARIH2, KCNK1, EIF4E2, ABCA6, ENDOU, DHRS7, CACNG5, VIPAS39, TCERG1, ZC3H7B, ACTL8, SIRT3, FBXL12, DLGAP4, HNRNPAB, ADAMTS7, SH3BP5, CA14, KIF5C, ATP2C1, CAPG, CD163,
ANP32A, GPATCH8, CARMIL1, ARIH1, RAC2, ARHGAP33, PDE4DIP, JPT2, NOSIP, SPAG7, DKK3, ACO2, SLC5A6, BCLAF1, FAM149B1, NPAT, ABCA5, REX1BD, EPB41L2, ASMTL, CCL5, EHMT1, CDC40, CEP72, GAPDH,
CCHCR1, ACTL7B, GABRA4, CHD8, EN1, LAP3, HLTF, HEMK1, CACNG4, AKR1B1, CCL25, NUSAP1, TP53BP1, ARHGAP35, FDFT1, BAP1, HLF, UTP14A, HES1, ESR1, TMCO1, BAHCC1, CCDC25, ATF4, C1orf35,
GOLGA1, CRIM1, CALU, C11orf71, CROCC

Down-regulated or lower (27):
- AGL (amylo-alpha-1,6-glucosidase and 4-alpha-glucanotransferase)
- ANK2 (ankyrin 2)
- ARHGAP28 (Rho GTPase activating protein 28)
- ARID4B (AT-rich interaction domain 4B)
- ASGR1 (asialoglycoprotein receptor 1)
- CA12 (carbonic anhydrase 12)
- CAPNS1 (calpain small subunit 1)
- CASP10 (caspase 10)
- CYLC1 (cylicin 1)
- CYP1A2 (cytochrome P450 family 1 subfamily A member 2)
- DPM3 (dolichyl-phosphate mannosyltransferase subunit 3, regulatory)
- EPHA3 (EPH receptor A3)
- GBE1 (1,4-alpha-glucan branching enzyme 1)
- HSPH1 (heat shock protein family H (Hsp110) member 1)
- IGF1R (insulin like growth factor 1 receptor)
- KAT8 (lysine acetyltransferase 8)
- LDLRAP1 (low density lipoprotein receptor adaptor protein 1)
- MELK (maternal embryonic leucine zipper kinase)
- NOTCH1 (notch receptor 1)
- NRSN2 (neurensin 2)
- PLSCR1 (phospholipid scramblase 1)
- PLXNA1 (plexin A1)
- PSMA2 (proteasome 20S subunit alpha 2)
- PTMA (prothymosin alpha)
- RNPS1 (RNA binding protein with serine rich domain 1)
- SLC3A2 (solute carrier family 3 member 2)
- VCP (valosin containing protein)
